# Pioglitazone

Organism: Homo sapiens
Source: Enrichr library LINCS L1000 Chem Pert Consensus Sigs
Set type: genes differentially expressed after treatment with a drug or compound
Resource: https://maayanlab.cloud/sigcom-lincs/#/Download

Up-regulated or higher (247):
FILIP1L TIMM9 CLU ZNF165 UAP1 MRPS12 IDH3A EREG TXNL4A HAL COLEC11 TCP1 SPRR2B B3GNT2 ACTA1 PNO1 ADRA2A DACT1 FERMT2 SINHCAF CPVL CBR3 NOD2 NGRN MYC
HOMER1 EGR3 RPS5 TEAD4 MNAT1 S100A2 DLAT SFRP4 ELP1 SPC25 IMPA2 ANXA10 EIF5A PLS3 FAM3C PRKAG2 ABCA12 PEG3 AK2 GATA4 GNAI3 KRT6A PSMA6 COQ8A PERP
CLDN10 CRCT1 CD99 KLK6 F13A1 S100P CSTA S100A8 RBMS1 TACSTD2 NAA15 PAICS PLA2G2A HHEX MRPL18 PSAT1 DEFB1 ATF3 GOT1 APOB CAV2 GLUL GRPEL1 CDKN3 ADA
NUSAP1 PBK EIF4A3 HIGD1A FOXL2 PDLIM5 S100A9 SELE CCNA2 C7 ANO1 PI3 PTBP3 PKP2 CXCL12 ECM2 DSG1 ZWILCH GLRX3 TM4SF1 MYBL2 THBD CKS2 ORC5 TPX2
CLTB UPP1 TCF21 CTTN IDE PEX3 CDC20 GATM EMC8 MRPL15 IL1RN LMO4 APOC3 PLK1 PRMT5 CAV1 CHEK1 PCSK6 PTGER3 RCAN1 NOLC1 RAP1GAP2 ITGA6 TAGLN GPM6B
CA2 CRIP1 STAR SPRR3 EPB41L4B F3 KLK10 NPY1R SRPX2 TUBB2A AKR1B10 MFAP5 KLK7 CFD KCNE4 IGF1 S100A7 CLIC3 ODC1 GSTM3 CTSV TMBIM1 GATA6 TAF1D PRKRA
F2RL1 BAG2 MEOX1 BIRC3 HAT1 PAK1 HSPA4L COL10A1 VRK1 KRT16 GRK2 SLC19A2 CYP26B1 TACC3 MRS2 C1QBP TJP2 ENOPH1 SPRR1A ME2 ANAPC1 ASPN LRIG1 PLN ACKR1
SMAD1 NOP16 SERPINB8 UGCG CDSN JAM2 COL14A1 MAFB G0S2 MYCN HOXC6 KLHL7 AK4 HS3ST1 FLG SERPINB2 NDC1 DCN MSX1 SSR3 APOA1 CALML5 SLC25A32 LGALSL KLF10
GNA15 DAXX DHRS2 RAB11FIP1 AREG RAB25 E2F2 SLC38A1 AGT KLF4 GMDS PDZK1 AFG2B FKBP5 CLDN1 NMD3 SPINK1 ESRP1 TXNDC9 ERG MICALL1 RAD23B SPRR1B IL1A RUVBL1
SCGB2A1 DONSON LAD1 AKR1C3 TOX3 DSG3 STK10 UBE2G2 SRP72 CALB1 TPM4 MAP7 KLHL23 RIOX2 SPARCL1 KLF6 PPIF ALB RNF138 SELENOP KATNA1 KLK8

Down-regulated or lower (247):
PLEKHB1, ZFHX4, PITPNC1, BASP1, IKBKE, TFPI2, NBEA, RGS1, CDKN2C, LMO3, MMP2, FUT8, CEACAM6, ITGA3, CXCL2, ABAT, SRGN, SV2C, MZB1, CHMP4A, NUPR1, MMP7, A2M, CA11, TGFBI,
FLRT3, C2CD5, GGTLC1, ORAI3, C4BPA, IRS2, ZFP36L1, LY6E, CEMIP, FARP1, DPYD, HERPUD1, SPOCK2, IPO13, TCN1, ANOS1, CREBL2, PCP4, PRAF2, LTBP2, LAMP3, FAM171A1, PLEKHM1, ZNF638, MFAP2,
KRT7, COL9A2, TRIB2, PRUNE2, CCNG2, MICAL1, BBOX1, MAF, TBX3, FADS2, LPCAT1, HEY1, NBR1, NEBL, CFB, FBN2, WFDC2, C1QA, LXN, SFTPA2, RETREG1, DNAJB6, SRD5A1, ARNT2, AKR7A2,
CEACAM7, HSD17B11, PPARG, RBPMS, LIMCH1, LUM, COLEC12, RTN2, TRIM8, FCGBP, PBXIP1, PPP1R3C, DAP, SLC22A17, PLIN2, AMACR, ALOX5, PRODH, WNT5B, FN1, ENO2, PLAAT4, MEIS2, ST3GAL5, TNFRSF17,
PXN, GUSB, PENK, MYOF, VEGFA, DDAH1, TIMP1, FAM13A, CYFIP2, CTSZ, SCD5, MAOA, TIAM1, RCBTB2, PDE4D, EHD2, EXOC3, GPER1, TGM2, EXT1, HMGCS1, SELENBP1, CDH2, CEACAM5, ZNF580,
SLIT2, NR4A2, PLEKHA5, ID2, CDK19, ENPP2, TMEM158, AHR, CLDN3, GRN, JCHAIN, LGALS3BP, PKIA, CTSH, LHPP, LBH, INHBA, ABCC10, CDC42EP3, NME3, SOX9, CNN3, DHCR24, FGF1, KAT2B,
EPHX2, MLLT3, NEDD9, SH3BGRL, PGGHG, NUCB2, NAV2, SIRT3, MLPH, COCH, KCNN4, SFTPD, ABCC5, S100A11, SFTPB, LDOC1, GPX4, RNF43, SLC39A8, OLFM4, GPNMB, CYP27A1, SNAP25, PRKAR1A, ABCC3,
TCF7, KCNJ2, SFTPC, MOXD1, EPS8, MSRB2, POSTN, CIT, TUBA1A, TNC, PLCB1, TRIM2, PON3, LRP4, FADS1, QPCT, WDTC1, RBCK1, GNAS, PAPSS2, BRINP1, P4HA1, HBP1, ROBO1, APOC1,
FBP1, LGALS1, ATP9A, COL6A3, EYA1, SCGB1A1, MET, TRAPPC6A, PRKCA, FSTL1, SLC34A2, TPP1, FOLR1, LPIN2, SLC4A4, DMBT1, POU2AF1, GNAI1, GMPR, TNFSF10, ST6GAL1, PTN, PEG10, FOXO4, CD81,
PMP22, CAPG, ID1, CD38, HMG20B, MTMR11, SPOCK1, SCD, CHI3L1, KRT15, CXCR4, QSOX1, PSIP1, SERPINE2, CACNA2D2, HPCAL1, BCHE, RGS2, AGRN, EFEMP2, GALC, DIPK1A
